Organism: Homo sapiens
Source: Harmonizome dataset NIBR DRUG-seq U2OS MoA Box Gene Expression Profiles
Set type: drug perturbation
Association: gene-drug perturbation associations by differential expression of gene following drug perturbation
Measurement: gene expression by RNA-seq

Increased expression (1):
- SLC6A13 (solute carrier family 6 member 13)

Decreased expression (3):
ABHD14A-ACY1, PPP1CA, MCM4

Gene list: CB-24-AT90_0.01uM
Dose=0.01uM, Monensin (Novartis, 441145)
Link: https://pubchem.ncbi.nlm.nih.gov/compound/441145
